# CPC006 VCAP 6H-akt inhibitor x-24.0

Organism: Homo sapiens
Source: Enrichr library LINCS L1000 Chem Pert
Set type: genes differentially expressed after treatment with a drug or compound
Resource: https://clue.io/

Up-regulated or higher (90):
ABI2, ABL1, ACBD3, ADAP1, ADH5, AFM, AGRN, AKAP8, AKR1C3, AMT, AMZ2, ANP32A, APOE, ARHGAP28, ARID4B, ARID5B, ASPH, ASXL2, AZGP1P1, BATF, BAX, BLTP1, BRF2, C11orf58, C14orf93,
C6orf47, CA12, CACYBP, CALU, CASP6, CASQ2, CBFA2T2, CCHCR1, CCL18, CCL8, CDC20, CDC23, CDC25B, CDK2, CDS2, CFAP45, CHRDL1, CHRND, CIZ1, CLCN7, CLEC4A, CLPX, CLTA, CLU, COL1A1,
CPNE1, CRISP1, CYP2A7, DCPH1, DLGAP1, DLGAP4, DMPK, DNAI2, DNAJC9, DNTTIP2, DSG2, DUSP3, EIF4B, ELAVL4, ENSA, EP400, EPPK1, EPRS1, EPS15, ESR1, ETS2, FTH1P5, FUT9, GMNN, GNB5,
GPR12, HBS1L, LMAN2L, MIA2, MSH6, NAXD, NOTCH1, NPHP4, PLEKHH3, PTGER4, RBMX, SPP1, STX1A, TJP1, XBP1

Down-regulated or lower (23):
ALDH3A2, ALDH6A1, ANK2, AP3S2, APOE, CALM1, CALY, CAPZB, CPNE6, DDX49, GNAT1, GYS1, IGF2R, IL27RA, IMPDH1, TRAM2, WASHC3, XPO7, ZNF839, ZNF84, ZNF93, ZNHIT1, ZP2
